Organism: Homo sapiens
Source: Enrichr library LINCS L1000 Chem Pert
Set type: genes differentially expressed after treatment with a drug or compound
Resource: https://clue.io/

Up-regulated or higher (39):
ADH5, ANXA11, AOX1, APBA1, ASRGL1, ATP2A3, ATP6V0C, ATP8B2, BTF3P11, CDH3, DOCK9, DYRK1B, EFCAB14, GAR1, GPRASP3, GRID2, H4C6, HTR3A, IPO9, ITGA2B, KCND3, KIAA0509, KIAA0513, LAMC3, LDLRAP1,
LIMCH1, LZTS1, MTCL1, NRXN2, OR7A5, PGGT1B, PIGH, PPP6R1, PRKCI, PRPF18, TBC1D9, TSNAXIP1, XK, ZNF468

Down-regulated or lower (32):
CHD5 CIZ1 FZD1 FAM184A ANGPTL2 API5 GNAI3 EPHA7 DBI BRCA2 APIP DRD1 INKA2 CBLB IDUA ZNF862 GPD2 CACNB1 EIF3M EPCAM DDX4 DYNLL1 PMS2P5 ABCA5 ACYP2
CEP135 CDC14A ARID4A APOOL ADSL GNL3L NRF1

Set: CPC007 HT29 24H-ncgc00183244-01-10.0
